# State Formation Loops Links GSE104579 1

Organism: Homo sapiens
Source: Enrichr library RNAseq Automatic GEO Signatures Human
Set type: genes differentially expressed between conditions of a GEO RNA-seq study

Up-regulated or higher (250):
A2M, ANXA4, APOBEC3G, APOBEC3H, APOL1, APOL2, APOL3, ARHGAP22, ARHGEF3, ATP10A, AXIN2, B2M, BCL2A1, BHLHE40, BMF, BTG2, BTN3A1, BTN3A2, BTN3A3, C21orf91, C3AR1, CALHM6, CARINH, CASP10, CASP4,
CASP7, CCL19, CCL5, CCNA1, CCR7, CD38, CD40, CD68, CD9, CDKN1A, CEACAM1, CFB, CHMP5, CMPK2, CMTR1, COL1A2, CORO2B, CSAG1, CSAG2, CSAG3, CSF1, CTSO, CTSS, CXorf49, CXorf49B,
CYLD, CYRIA, CYTIP, DDB2, DDX60L, DENND5A, DHX58, DLC1, DMD, DNAJB2, DUSP10, DUSP5, DYNLT1, ECE1, ECM1, ENDOD1, ENPP3, EPSTI1, EREG, ETS2, ETV7, FAM117A, FAS, FMNL3, FOSL1,
FTH1, FXYD6, GADD45B, GBP1, GBP2, GBP4, GBP5, GLIPR2, GPR132, GPR183, GTPBP1, HAPLN3, HERC5, HESX1, HLA-A, HLA-B, HLA-C, HLA-F, ICAM1, IDS, IER5, IFI27, IFI30, IFI35, IFIH1,
IFIT5, IFITM1, IFITM3, IFNGR2, IL15RA, IL33R, IL3RA, IRF1, ISG20, KCNN1, KCTD14, KLF6, KLHDC7B, LCP2, LGALS8, LGALS9, LGMN, LPAR5, LPXN, LY6E, LYN, LYSMD2, MCL1, MICAL2, MOV10,
MR1, MT1E, MT1G, MT1H, MUC1, MVP, N4BP1, NACAD, NAMPT, NCF2, NCOA7, NEURL3, NFE2L3, NFKB2, NFKBIA, NINJ1, NLRC5, NMI, NOD2, NOTCH2, NT5C3A, NUB1, OPTN, OTOF, P2RY10,
PARP12, PCGF5, PCNX2, PDE7A, PELI1, PGLYRP4, PHF11, PHLDA3, PIM1, PIM2, PIP4K2C, PLAAT2, PLAAT4, PLAT, PLSCR1, PML, PMP22, PPP1R16B, PSMB9, PSME2, PTGER4, PTGIR, PTPRN, RASGEF1B, RASGRP3,
RELB, RIGI, RIT1, RNF19B, RNF213, RPS27L, RSAD2, RTP4, RUBCN, RUFY4, RUNX3, S100A10, S100A11, SAMD9, SDC4, SEMA7A, SERPINB9, SERPING1, SERPINI1, SHFL, SLC43A2, SLFN12, SLFN5, SMAD3, SNX11,
SNX20, SOCS3, SP100, SPATS2L, SQOR, SRC, SRI, ST3GAL2, STAP1, STAT2, STAT3, STK17B, STX11, STX17, TAP1, TAP2, TAPBPL, TCN2, TDRD7, TFPI2, TLR3, TMBIM1, TMCC3, TMEM139, TMEM229B,
TMEM62, TMOD1, TNFRSF11A, TNFSF10, TNFSF13B, TRAFD1, TRANK1, TRIM21, TRIM22, TRIM26, TRIM38, TRIM5, TRIM69, UBE2L6, UBE2Z, VASH1, VGF, VOPP1, VWA5A, XIRP1, XPC, ZBP1, ZFP36L1, ZNF267, ZNFX1

Down-regulated or lower (250):
ABCB10 ABCD3 ACACA ACAT1 ACO1 ADGRA2 ADGRA3 ADI1 ADK AFAP1L1 AFF2 AGO2 AGTPBP1 AHCY AIF1 ALDH18A1 ALDH7A1 APMAP APP ARB2A ASF1B ATP5PB ATP6V1E2 ATPSCKMT B3GNT5
B3GNT7 B4GALT6 BAHCC1 BCAT1 BCKDHB BCL2 BDH1 BLOC1S6 BRI3BP BZW2 C1QBP CA8 CAD CALN1 CANX CBX5 CD302 CD3E CD93 CDCA7 CDCA7L CDH26 CDK6 CEACAM6 CENPV
CHRDL1 CLDN10 CLGN CMTM4 CMTM7 COCH COL5A1 CPNE2 CPVL CS CSF3R CTNNAL1 CTSG DAP DDAH1 DDB1 DEFA4 DHFR DLEU1 DNM1 DPY19L3 DPYSL3 EIF4B EIF4EBP2 ELMOD2
EMB EPHA1 ERLIN1 ERMP1 FAM117B FAM168B FBN2 FGFR1 FH FLT3 FOCAD FRMD6 GALNT14 GALNT7 GCSH GCSHP5 GFI1 GGCT GINS2 GMCL1 GOLGA8N GOT2 GPD1L GPT2 GSTM1
GTF2IP4 HACD2 HADH HILPDA HLF HMGB1P5 HMGB3 HNRNPAB HOXA5 HOXA9 IARS2 IL12RB2 IL17D IMPA2 IMPDH2 IPO5 IRAK3 ITGA6 ITGAE KANK1 KBTBD11 KLHL23 LBR LHX6 LPAR3
LPO LRP3 LTA4H MACROH2A1 MBTD1 MCM6 MGST1 MIPEP MKKS MLEC MPEG1 MPO MRPS15 MRPS27 MSI2 MT-CO3 MTATP6P1 MTCH2 MYC MYO1B MYO5C NCALD NDUFAF2 NDUFAF8 NLN
NME1 NNT NPM1 NRG4 NT5DC2 NUCB2 NUDT3 OAT OSBPL1A P2RY2 PABPC1 PABPC4 PADI4 PALD1 PDE1A PDHA1 PEBP1 PHGDH PKP2 PKP4 PLBD1 PLCH1 PM20D2 PODXL2 POLE3
PRADC1 PRDX1 PREPL PRKAR2A PRKDC PRPF8 PRRT4 PRTN3 PSPH PTPN14 PXK PYGL RAB27A RALGAPA2 RALGPS2 RANBP1 RAVER2 RCC1 RCN2 RGL4 RHOU RP11-568K15.1 RP5-862P8.2 RPA1 RPL23
RPL5 RPL6 RPS4Y1 RRP1B S100B SATB1 SCARB1 SELENOP SEPHS1 SERPINB10 SERPINB8 SESN3 SETD7 SH3BP4 SKP2 SLC16A1 SLC16A14 SLC19A2 SLC22A16 SLC25A5 SLC27A6 SLC39A14 SLC47A1 SLCO4C1 SMYD2
SNX18 SOCS7 SPNS2 STMN1 STT3A TBC1D14 TESC TIMM21 TMA7 TMEM106C TMEM170B TMEM273 TRH TTC3 TUBA5P TYRO3 UBE4B UGT3A2 UHRF1 UNC13B UROD VCAN VPS25 XBP1 ZBED3

Study: GSE104579
